# BRD-A25736793_everolimus_HA1E_24_h_3.33_um

Organism: Homo sapiens
Source: Harmonizome dataset LINCS L1000 CMAP Signatures of Differentially Expressed Genes for Small Molecules
Set type: small molecule perturbation
Association: gene-small molecule associations by differential expression of gene following small molecule perturbation
Measurement: gene expression by L1000 assay

Increased expression (60):
SERPINA3, WDTC1, CCNE2, PEG10, ATP9A, CX3CL1, IQGAP1, IFT27, EFEMP1, FDFT1, EDN1, GIMAP6, AKT3, SNCA, ANXA3, PAN2, 1060P11.3, TARBP1, DACT1, GADD45B, KRT18, RPS6KA5, MYC, TPM2, KRT17,
HOXA5, ZBTB18, MDFIC, KRT19, TRD, GDF15, CYP1B1, TRDV3, H4C3, KRT7, ALCAM, SLC6A14, CNN1, OLFM4, AMOTL2, MTA1, CDKN1A, PROM1, KDELR3, SLC5A6, HOOK2, AMIGO2, PLK2, GABRP, BEX1,
GOLGA8H, LXN, ID4, CBX7, CDK5RAP3, MARCHF6, RGS4, ZDHHC11, SFRP1, INHBA

Decreased expression (43):
SEMA3C, DDIT4, CA12, FADS2, IGFBP2, DMTF1, NVL, PRKCA, PGM1, PHGDH, GSTM3, CBR1, BZW2, MAF, SLC2A1, PAX8, CADM1, PSAT1, NLRP2, RRP12, ZMYM2, FAM162A, BNIP3, LOC100505650, HK1,
MT1M, PGK1, SLC2A5, SLC39A8, HSPA8, DEGS1, EIF5A, BPHL, KRT1, ENO1, ABCC4, FAH, HMOX1, OXSR1, ENPP1, P4HA2, ATF5, HILPDA
